Methylstat
Homo sapiens, Enrichr library LINCS L1000 Chem Pert Consensus Sigs

Set type: genes differentially expressed after treatment with a drug or compound
Resource: https://maayanlab.cloud/sigcom-lincs/#/Download

Up-regulated or higher (241):
ACP2, ADAM12, ADAR, AGPAT5, AK4, ALDH1B1, AMDHD2, ARFGEF2, ARNT2, ASNS, ATF4, ATXN1, AUTS2, B4GALT5, BNIP3, BST2, BTG3, C1QA, CADM1, CALML5, CARHSP1, CASP10, CAVIN1, CBS, CCL8,
CCR2, CD40, CD82, CDC25B, CDCA4, CEBPG, CHAC1, CHN1, CHST11, CLDN4, CLEC2B, CLTA, COL6A2, COL8A2, COMP, CORO1A, CORO1C, CPE, CRISP3, CRTC3, CX3CL1, CXCL10, CXCL11, CXCL13, CXCL9,
CYP1B1, DCAF10, DCUN1D4, DDIT4, DENND1B, DES, DHCR24, DNAJA1, DNAJA3, DNAJB1, DPYSL3, DTL, ECPAS, EEIG1, EIF4EBP1, ELF4, ELN, EMILIN1, ENPP1, EPHA3, ERC1, FAM193A, FANCG, FBXW2, FEZ1,
FLNA, G6PD, GALNT3, GALNT6, GAREM1, GNAS, GNE, GNPTAB, GOLM1, GPNMB, GRB10, GRB7, HACD1, HERC5, HERPUD1, HIRA, HK2, HMOX1, HSPA5, HSPA8, HSPH1, ICE1, IDH1, IFI44, IFRD2,
IL10RA, IL13RA2, IL6R, IRX5, ISG20, JCHAIN, JMJD6, KCTD12, KCTD15, KCTD5, KDM3A, KIF5B, KLHL21, KRT14, LAP3, LGALS1, LHFPL2, LMO4, LONP1, LPIN1, LRRC15, MAP3K5, MAP4K4, MAP7, MB,
MEIS2, MELK, MGAT4B, MICAL2, MICALL1, MSMB, MTHFD2, MX1, MXI1, N4BP1, NACC2, NDFIP1, NFATC2IP, NFATC3, NFE2L1, NID1, NKX3-1, NR3C1, NTAN1, NUPR1, NXN, OAZ3, ORC1, PACSIN2, PDIA3,
PDZK1IP1, PEA15, PFKP, PHGDH, PIK3CA, PLEKHF1, PLEKHM1, PLEKHO1, PLPP3, PLXNC1, PMM2, PMP22, PPP1R3C, PRSS8, PSAP, PSPH, PYCR1, QPRT, RAB32, RAD23B, RALGDS, RBM38, REEP1, RGS1, RHOBTB3,
RIPK4, RIT1, RNF19B, RNF38, ROR2, RSAD2, RXRA, RXYLT1, SETD5, SHB, SIRPA, SLAMF7, SLC16A6, SLC31A1, SLC3A2, SLC6A8, SLC7A1, SLC7A5, SMCO4, SOAT1, SORBS2, SOWAHC, SOX9, SPHK1, SPINK2,
SRPX, SST, ST6GALNAC5, STIP1, STK10, STOML2, SVIL, SYNM, TEAD4, TENM3, TESK1, TFAP2C, TLK2, TMEM158, TMEM268, TNFRSF17, TNIK, TNS1, TRIB3, TUBB2A, TUBB6, TUBD1, TUG1, UAP1L1, USP18,
USP32, VANGL1, VCP, VGLL4, VPS37B, WFDC1, XBP1, XPOT, XYLT1, YME1L1, ZCCHC2, ZFAND5, ZFP36L2, ZNF148, ZNF512B, ZNF768

Down-regulated or lower (241):
THY1, CST1, RGCC, ARHGAP29, PCDH9, GOLGA8H, NPAS3, TP53I3, PODXL, KIF1A, ZNF226, GOLT1B, CXCL8, RCBTB1, TRH, RBM25, ACP6, F12, PCK1, AOX1, CAVIN2, LAGE3, CPM, AGTR1, SERPINB2,
CYP26B1, FABP5, CHCHD7, THBD, SNX6, LGR5, TCTN2, SERPINB1, ENPEP, PTBP2, ACAT1, EFEMP1, CSRP2, PELI2, PRKAR2B, DLD, MECOM, F2R, MT1X, ADK, CLNS1A, IMPDH2, MSX1, NDUFB1, CFH,
KLK6, SYBU, CDKN2A, NEBL, NPDC1, HSD17B8, UCP2, CDC20, MT1F, TRAP1, NPY1R, CP, TACSTD2, CYBA, S100A11, TSPAN5, FCGBP, MYO5C, PLS1, TFPI, COX16, ABCD3, ADIRF, MAOA, IGFBP4,
APOA2, FILIP1L, GNAI1, CFLAR, NRN1, MAL, HAL, AHSG, DCPH1, TUBB2B, APOLD1, SSR3, SLIRP, RELB, FRMD4B, TFF3, ARL3, SLC4A4, ALDH1A2, CD9, AOC1, EPCAM, SPRR1B, KRT10, FGF9,
GATA3, PNMA2, F3, TGFBI, AGT, KRT18, EMP1, C3, OXA1L, ALDH1A1, KCNE4, TFF1, ENPP4, SCD5, MAPK13, GPRC5A, CA12, FGL1, LGMN, PLS3, GPX2, GATM, DST, CFI, CD1A,
ARG1, FBN2, MMP1, MUC2, EPHB2, F13A1, CLEC11A, ARGLU1, LACTB2, TMEM176A, TMT1A, TCIM, MME, RUBCNL, SERPINA5, DPEP1, PAN2, PRDX2, ITM2C, NTS, NAT1, HACD3, MYCBP, MT1HL1, HSD11B1,
REG1A, CD81, PNISR, CYP2E1, KRT23, ARHGDIB, CDO1, SLC6A1, SERPINB9, HPGD, PLLP, EPS8, MT1H, ADGRF5, UCHL1, HP, GADD45B, CTSC, LETMD1, NNMT, ITGB1BP1, ABCG2, S100A13, LRRC17, HOXC6,
APOC2, IFITM1, JUP, IER3, PAMR1, MNAT1, IGFBP2, KRT8, EIF5A, PLSCR4, PRKCQ, BAMBI, EIF2S3, WFDC2, PDZK1, CYB5A, SALL1, IFITM2, MDM2, HSPA2, DKK1, EDN3, TIMM9, TSPAN6, PCCA,
ACKR3, SELENOP, MMD, CCN2, COL5A2, HOXA10, LZTFL1, SERPINA1, GCA, MT1G, PTGER3, TRIM8, OPHN1, RAMP1, MT2A, UPK1B, ADI1, UGCG, MT1E, PPARG, PTX3, GSTK1, TMEM14A, F2RL1, S100A2,
COA1, MGP, RGS5, DHRS2, PDK4, SDC2, SRPX2, TSNAX, CCN1, ID3, BBOX1, AREG, CIRBP, MYB, RBP1, COX7A1
